Gene set: TDO2
Species: Homo sapiens
Database: Harmonizome dataset LINCS L1000 CMAP CRISPR Knockout Consensus Signatures
Description: tryptophan 2,3-dioxygenase. This gene encodes a heme enzyme that plays a critical role in tryptophan metabolism by catalyzing the first and rate-limiting step of the kynurenine pathway. Increased activity of the encoded protein and subsequent kynurenine production may also play a role in cancer through the suppression of antitumor immune responses, and single nucleotide polymorphisms in this gene may be associated with autism. [provided by RefSeq, Feb 2012] (NCBI Entrez Gene Database, 6999)
Link: https://ncbi.nlm.nih.gov/gene/6999
Set type: gene perturbation
Association: gene-gene associations by differential expression of gene A following perturbation of gene B
Measurement: gene expression by L1000 assay

Increased expression (250):
IFI27, ATF3, ARPP19, CASP10, XIC, HSPA6, DACH1, ANXA3, CXCL3, TFF1, ACKR3, F2RL1, MX1, TCN1, CEACAM6, GAB2, CXCL8, CXCL2, ABHD4, CXCL1, TNFSF10, S100A12, NEDD9, CD55, MGAM,
GALNT3, CEACAM1, H2AC6, HSPA2, IFIT1, CDKN1A, HERC5, AGR2, INHBA, PAK1, MMP10, ISG20, BAZ2B, RRAGD, NAT1, DST, CA12, SLC1A1, LAMC2, GCA, MYB, DNAJB9, HOXB7, REG1A, CLIC5,
GALC, OLFM4, AOC1, LCN2, CALML4, IVNS1ABP, FOSL2, NEBL, ALDOB, ITM2C, HEPH, H1-2, PELI2, LGALS4, GPRC5A, IFIT3, PPP1R15A, HCP5, ARHGEF3, ATXN1, LSM5, SLC2A5, LRP4, AKR1C3, PELI1,
MERTK, HSPA1A, OLFML2B, PIP5K1B, SERPINB1, PFKFB3, PPBP, RAPGEF2, TPPP3, UCP2, TPD52L1, CSGALNACT1, ZNF165, ENTPD1, TARS1, HTATIP2, REG1B, GBP2, IL33R, CHST15, RCAN1, IRF7, STXBP6, B3GNT2, PCK1,
MAFB, CHSY1, DDX10, NSG1, REG3A, QDPR, KCNJ15, GADD45A, RAB11FIP1, MICA, SLC39A8, TLCD3A, CLTB, HSPH1, PMAIP1, PTBP3, SUCO, RNF7, TBX2, SAT1, ZNF267, FNDC3B, CDA, CRY1, RIT1,
IFI44, S100P, BMP7, ENPEP, SERPINH1, UBE2E1, RGCC, GJA1, CALCOCO2, ZFP36, KLK10, DEFA5, GCH1, RIGI, COG2, MSRB2, LGR5, DEFA6, DPEP1, BTG2, EMX2, EPHB2, LXN, KLK6, EGR1,
CREG1, HERC6, THBD, P2RY2, SPINK4, MYO1C, EGFL6, SCGB2A2, MSX1, EVI2A, MSMO1, LMCD1, ME2, TSPAN8, CCDC88C, SRGN, ECPAS, SLC39A4, RHOB, SLC7A7, CXCL5, DMTF1, KCNN3, SCGB1D2, MICB,
SPON1, KLF4, AAMDC, TXN, MMP12, ZMYM2, TDRD7, C5AR1, SLC27A2, KIAA0040, ATP6V1G1, KLHL24, SLC12A2, SPARCL1, STK38L, PLSCR1, PLCB1, COPS2, HSD11B2, FAR2, HOXD3, AGTPBP1, CDH17, MYO5C, KLF10,
DNAJB1, GATA6, STAT1, ID3, FCGRT, LMO2, C1QTNF3, CYTIP, JARID2, RARA, PANX1, BAG3, ENPP4, PSMD12, SLC31A2, C3orf52, DDIT3, ASNS, PDCD10, MUC2, RNF43, MECOM, CAST, WIPI1, HMOX1,
IFITM1, TMEM185B, AFF1, ATP6V0E1, HSP90B2P, NAMPT, SMYD3, IFIH1, SPATS2L, WAC, WFDC2, P4HA2, CEACAM5, CRISPLD2, PIR, CEACAM8, ZNF423, VLDLR, NOX4, ADPRM, CSRP2, SLC7A9, MUC13, MME, ITGA6

Decreased expression (250):
DNAJA3, IKBKE, C3, SFRP1, A2M, MYBL1, ADARB1, RPS4Y1, PEG3, STEAP3, GABRP, CHP1, NR2F1, EIF5A, PTN, CCL19, ACTG2, BEX1, AMIGO2, C7, SEMA3C, TIMP1, MYH11, SIRT3, DHRS2,
HSD17B2, CROCCP2, NNMT, RB1, KRT7, FN1, DLK1, ENC1, CP, F3, NDRG2, WNT5A, APOD, PRR11, TFPI, NFATC3, ENG, CD52, ZNF160, ANPEP, H2AX, NEAT1, ELF5, TMEM158, CBS,
ATP8B1, COLEC12, MMP7, CYP2B6, KRT5, L1CAM, APLP2, ITIH2, NPIPB3, PTGIS, PKD1P1, RANBP1, PLK1, NPIPA1, GPX4, PDGFRA, HAMP, CCR5, IL7R, ALB, TARP, ABCC3, TSPAN4, KRT17, ARL6IP1,
SNAP25, MELK, FGL1, SERPINF1, NUSAP1, DIPK1A, CDC20, BTBD3, PSG5, DES, GTF2H3, ID1, XYLT1, KIF20A, STMN2, GLTP, NEK2, NFIB, GOLGA8A, UBE2G2, ENPP1, LTB, KDM5D, CYP2A6, RFTN1,
DPYD, GINS1, MOXD1, MCM4, DHFR, TRHDE, ADIRF, FBXW12, TUBB4B, MAGED1, FUS, GGA1, CHGB, GNMT, IGFBP1, NUDT11, LDOC1, ATP2B2, NFASC, SLC35E3, PEG10, CGA, MYBPC1, HYOU1, TSPO,
HLA-DQA1, CD84, DDX11, SYNC, IFRD2, SYNM, DPYSL3, ASS1, MTCL2, TNC, EML3, KRT14, LARS1, CPNE1, CEBPA, POLR1B, C1RL, PCOLCE, NCAPD3, TMSB15A, GNG4, SERPINA3, ABCC4, SPG7, HAUS2,
LMO3, LCAT, PLXNA1, LY6E, EIF1AY, TCF7, TMBIM4, OSMR, SOX11, S100A2, CNN1, TPM2, PLCXD1, TM4SF1, AHSG, KIF18B, PDIA4, PLCB3, CD6, WFDC1, COMT, NUCKS1, SGCE, GLS2, GZMK,
BCAP31, LGALS1, LMNB2, BPIFA1, NDRG3, PSCA, ACTB, SUSD4, CLU, SDC4, SLC75A1, CNTNAP2, ZNF611, ANXA10, SAA4, CHI3L1, MAOB, PDIA3, PAK3, ZNF721, SERPINA7, CX3CR1, BIRC5, SLC34A2, PBX3,
HPGD, PPP1R1A, P3H2, P2RX5, HSPB7, CYP1A2, SPAG16, AFP, PRELP, ESRP2, EPRS1, SNRNP40, FOXM1, MICAL2, ADCY1, GNAS, MXRA7, BAHCC1, MTERF3, MMP2, PAX6, AKR7A3, SRC, TSEN2, CYP27A1,
CES1, GTSE1, TFPI2, CD81, DKK3, NPM3, APOA2, DMD, THBS1, CDC7, BEX3, CRLF1, SPIB, KAZN, RNPS1, MSMB, FST, ARHGAP22, NLRP2, CRABP1, MGAT4B, TBC1D9B, SLC38A1, QSOX1, SRSF6
